Tosedostat
Homo sapiens, Enrichr library LINCS L1000 Chem Pert Consensus Sigs

Set type: genes differentially expressed after treatment with a drug or compound
Resource: https://maayanlab.cloud/sigcom-lincs/#/Download

Up-regulated or higher (236):
ABCG1 ABHD4 ACADVL ADAM12 ADAM28 ADAR AHCYL1 AIM2 AIMP2 AKR1B1 AKR1B10 AKR1C1 AKR1C2 AKR1C3 ALDH3A1 ANK2 AP2B1 ARHGEF2 ASNS ASS1 ATF4 ATP6V1C1 ATP9A BCAT1 BEX3
BHLHE41 BLMH CBR3 CBS CCDC90B CD36 CD69 CEBPB CEBPG CFB CHAC1 CKAP4 CLEC2B CLU COG5 COG7 COL14A1 COL15A1 COL16A1 COL5A3 CPD CPNE1 CPT1A CSNK2B CSTA
CTH CTSA CTSK CTSL CXCL10 CXCL11 CXCL13 CXCL14 CXCL2 CXCL3 CXCL5 CXCL8 CYB5R1 DCLK1 DCLRE1C DDIT3 DDIT4 DDX21 DHRS2 DLK1 DNAJC10 DNAJC12 E2F5 ECI2 EGFL6
EIF2S2 EIF4EBP1 ENOPH1 FABP4 FAH FMO1 FTH1 GABPB1 GATM GCLC GCLM GNPDA1 GOLGB1 GOLT1B GPER1 GPX2 HAX1 HERC5 HMOX1 HSPA9 ICAM2 IDE IFI27 IFI35 IFI44
IFI44L IFI6 IFIH1 IFIT1 IFIT3 IFIT5 IFNGR1 IFRD1 IGFBP6 INHBE ISG20 ISLR JADE2 KCNE4 KEAP1 KYNU LAPTM4B LARP1 LCN2 LPAR2 LRRC8D MAFG MAGEA1 MAGEA3 MAGEA6
MAP1LC3B MAP7 MLLT11 MMP3 MRPS30 MTHFD2 MX2 NAP1L3 NBAS NFKBIA NMI NPL NQO1 NQO2 NSMAF NTRK2 NUPR1 OAS1 OAS2 OAS3 OASL OGT OLFML2B OXA1L P3H1
PARP12 PCK2 PCM1 PDGFD PDGFRL PFN2 PGD PHGDH PIR PJA1 PLSCR1 PLTP PLXNC1 POLR3E PPBP PPIB PPIC PPIF PRMT5 PSAT1 PSMD10 PSMD11 PSMD4 PWP1 PYCR1
RBBP4 RCN1 RELB REXO2 ROBO1 RPP40 RSAD2 RTCA RTP4 S100A7 S100P SELE SERPINH1 SGPL1 SH3GLB1 SHMT2 SIRT3 SLC1A5 SLC38A1 SLC3A2 SLC48A1 SLC7A1 SLC7A11 SMAP1 SOS1
SPP1 SPRR3 SQSTM1 SST STAM STC2 STK10 SUPV3L1 TAC1 TALDO1 TAP1 TBC1D16 TCEA1 TGIF1 THBD TNFAIP6 TNFRSF1A TP53BP1 TPBG TRAF5 TRIB3 TRIM16 TSC22D3 TSKU TWIST1
UBR4 UCHL1 UCK2 VCAM1 VPS35 VPS72 VWF WDR45 WIPI1 XBP1 XPOT

Down-regulated or lower (243):
ALDH1A3, LUM, SORBS3, GNPTAB, KLF10, KRT18, GSTA1, NT5E, TAGLN, KRT8, MS4A3, ZNF274, CYCS, IGFBP3, ZNF331, TMEM45A, MZB1, MT1E, RGCC, CKB, FILIP1L, MAOA, SFTPB, ENO2, TUBA4A,
CCN1, DKK3, EPN2, KRT7, PNMA2, SLC43A3, CCND3, DDAH1, TFRC, LPCAT1, C7, PRKCB, NEDD9, FOLR1, ALDOC, CLEC11A, CITED2, CSGALNACT1, CDKN2A, CEACAM6, CP, SYBU, COL4A3, LBH, NRN1,
E2F2, ACTG2, CEACAM5, DSTN, CHCHD7, KMO, BTG2, DPYSL2, GUK1, EPB41L2, EFEMP1, CAV1, DHFR, GCHFR, CDC42EP3, CD9, SFRP1, TMEM123, PCP4, RAB3B, IRF8, PTPRE, SORBS2, ENC1, LYZ,
INSIG2, REEP1, SCGB1A1, CD83, RAMP1, ROGDI, ABHD2, COBL, ACSL3, METRN, ANXA3, PLN, LILRA2, SAMD4A, LGALS3, SLC4A4, HELLS, MS4A6A, TMSB15A, PHLDA2, DUSP14, IGFBP5, MSMO1, FADS1, MRPL33,
LMNB1, ARHGAP29, DHCR24, GPX3, PLOD2, TLE5, CTSH, NT5DC2, PTGS2, PRKAR2B, TNFRSF12A, RAB25, CCDC85B, IGFBP2, CCN2, ZNF124, GRB14, ACAT2, FABP7, SFTPC, FLNA, NRGN, PALLD, KLK2, KRT19,
LSM5, TRAF4, MYBL1, SUCLG2, AMIGO2, RNF128, RARRES2, WEE1, OPN3, LMO3, SELENOW, NDRG1, PNMA8A, TACSTD2, GSPT2, FBP1, NACC2, SLC26A2, SHROOM2, KLK3, BNIP3, SC5D, SPTSSA, INSIG1, RIPK4,
ZBTB18, TUBB6, ARHGDIB, TM7SF2, SGK1, CDK14, SLC24A3, C4BPA, BMP4, TNS1, NR4A2, CRYM, FLRT3, CAV2, KCTD12, CES1, TSPAN13, CRYBG1, TMEM158, VAMP8, SLC6A8, SH3BGRL, TNC, DBI, ATP5PF,
AGR2, HSD17B6, IPO13, EFNA1, PXMP2, NKX3-1, IRS2, OLFM4, DEGS1, CYBB, RBM8A, SLC1A1, NR3C1, SFTPD, SCD, CAMK2N1, FN1, RNASE2, AK4, IDI1, GPRC5A, P4HB, PDLIM2, NPY, GADD45B,
EFNB2, PLEKHF2, TUBA1A, NUSAP1, DYNLT3, RETREG1, KLK11, APOD, SLBP, LIMCH1, PDLIM3, NDNF, TMPRSS2, RGS2, FHL1, LGALS1, BNIP3L, TAGLN2, SFTPA2, AOX1, TGFB1, EXPH5, AKAP12, P4HA1, TSPAN12,
PPP1R3C, BLNK, MYH11, TFPI2, CDC42, AMD1, SPRED2, PRKACA, TOB1, RNASE6, HES1, MT1F, NUAK1, SLC25A4, CSRP1, CA9, FST, TGM2
